Organism: Homo sapiens
Source: BioGRID ORCS
Library: TKO (Toronto Knockout) v1 (CRISPRn, knockout, Cas9)
Format: Pool, positive selection
Genes scored: 17237
Analysis: MaGeCK
Hit criterion: Score.3 (FDR) < 0.2
Study: Barghout SH (2021), PMID 33476303

Hits (34):
- BEND3 (BEN domain containing 3): MaGeCK Score 6.55e-21
- FLCN (folliculin): MaGeCK Score 7.3e-13
- KMT5B (lysine methyltransferase 5B): MaGeCK Score 3.83e-11
- DAZAP1 (DAZ associated protein 1): MaGeCK Score 7.16e-11
- FBXL20 (F-box and leucine rich repeat protein 20): MaGeCK Score 2.19e-08
- EPC2 (enhancer of polycomb 2): MaGeCK Score 2.87e-08
- CDK2 (cyclin dependent kinase 2): MaGeCK Score 6.33e-08
- ZNF800 (zinc finger protein 800): MaGeCK Score 2.48e-07
- BAHD1 (bromo adjacent homology domain containing 1): MaGeCK Score 7.91e-07
- chr10Rand: MaGeCK Score 1.11e-06
- RC3H1 (ring finger and CCCH-type domains 1): MaGeCK Score 1.55e-06
- RRAGA (Ras related GTP binding A): MaGeCK Score 1.64e-06
- ZNF787 (zinc finger protein 787): MaGeCK Score 1.67e-06
- HDAC1 (histone deacetylase 1): MaGeCK Score 5.85e-06
- LINS1 (lines homolog 1): MaGeCK Score 6.18e-06
- FOXP3 (forkhead box P3): MaGeCK Score 1.03e-05
- SFMBT2 (Scm like with four mbt domains 2): MaGeCK Score 1.18e-05
- ACSL4 (acyl-CoA synthetase long chain family member 4): MaGeCK Score 1.25e-05
- QKI (QKI, KH domain containing RNA binding): MaGeCK Score 2.7e-05
- ZFR (zinc finger RNA binding protein): MaGeCK Score 2.81e-05
- TFPI2 (tissue factor pathway inhibitor 2): MaGeCK Score 2.95e-05
- CCDC43 (coiled-coil domain containing 43): MaGeCK Score 3e-05
- DROSHA (drosha ribonuclease III): MaGeCK Score 3.95e-05
- UBE2F (ubiquitin conjugating enzyme E2 F (putative)): MaGeCK Score 5.17e-05
- SRM (spermidine synthase): MaGeCK Score 5.65e-05
- MAT2B (methionine adenosyltransferase 2 non-catalytic beta subunit): MaGeCK Score 5.86e-05
- SMAD7 (SMAD family member 7): MaGeCK Score 6.22e-05
- SLC30A10 (solute carrier family 30 member 10): MaGeCK Score 6.88e-05
- CALHM3 (calcium homeostasis modulator 3): MaGeCK Score 7.09e-05
- TIAL1 (TIA1 cytotoxic granule associated RNA binding protein like 1): MaGeCK Score 7.15e-05
- SAFB2 (scaffold attachment factor B2): MaGeCK Score 7.33e-05
- AZIN1 (antizyme inhibitor 1): MaGeCK Score 7.57e-05
- HEXB (hexosaminidase subunit beta): MaGeCK Score 7.59e-05
- ZC3HAV1 (zinc finger CCCH-type containing, antiviral 1): MaGeCK Score 8.32e-05

Screen: Increased drug resistance in OCI-AML-2, TAK-243 25 nM
KO of the hit genes confers improved growth in the presence of TAK-243
Cells: OCI-AML-2 (Acute Myeloid Leukemia Cell Line)
Setup: Drug Exposure, 32 Days, TAK-243 25 nM
Phenotype: response to chemicals
